Organism: Homo sapiens
Source: Harmonizome dataset LINCS L1000 CMAP Signatures of Differentially Expressed Genes for Small Molecules
Set type: small molecule perturbation
Association: gene-small molecule associations by differential expression of gene following small molecule perturbation
Measurement: gene expression by L1000 assay

Increased expression (68):
- 1060P11.3
- ADA (adenosine deaminase)
- ADD3 (adducin 3)
- AIF1 (allograft inflammatory factor 1)
- ALDH2 (aldehyde dehydrogenase 2 family member)
- AMIGO2 (adhesion molecule with Ig like domain 2)
- BCL2A1 (BCL2 related protein A1)
- CD24 (CD24 molecule)
- CD34 (CD34 molecule)
- CD52 (CD52 molecule)
- CREG1 (cellular repressor of E1A stimulated genes 1)
- CXCL1 (C-X-C motif chemokine ligand 1)
- CYB561 (cytochrome b561)
- CYTH1 (cytohesin 1)
- EIF5 (eukaryotic translation initiation factor 5)
- ELF4 (E74 like ETS transcription factor 4)
- FTH1 (ferritin heavy chain 1)
- GJA1 (gap junction protein alpha 1)
- GM2A (ganglioside GM2 activator)
- GNAS (GNAS complex locus)
- GSTP1 (glutathione S-transferase pi 1)
- GTF2E2 (general transcription factor IIE subunit 2)
- HDGFL3 (HDGF like 3)
- HMOX1 (heme oxygenase 1)
- HOPX (HOP homeobox)
- ICAM1 (intercellular adhesion molecule 1)
- IFI30 (IFI30 lysosomal thiol reductase)
- IGF2BP3 (insulin like growth factor 2 mRNA binding protein 3)
- ITGAV (integrin subunit alpha V)
- JUP (junction plakoglobin)
- KYNU (kynureninase)
- LCK (LCK proto-oncogene, Src family tyrosine kinase)
- LGALS3BP (galectin 3 binding protein)
- LYN (LYN proto-oncogene, Src family tyrosine kinase)
- MAFB (MAF bZIP transcription factor B)
- ME1 (malic enzyme 1)
- MIR22HG (MIR22 host gene)
- MREG (melanoregulin)
- NCF1C (neutrophil cytosolic factor 1C (pseudogene))
- NCOA3 (nuclear receptor coactivator 3)
- NRIP1 (nuclear receptor interacting protein 1)
- NSG1 (neuronal vesicle trafficking associated 1)
- PECR (peroxisomal trans-2-enoyl-CoA reductase)
- PGD (phosphogluconate dehydrogenase)
- PLAT (plasminogen activator, tissue type)
- PSAP (prosaposin)
- QPCT (glutaminyl-peptide cyclotransferase)
- RAB13 (RAB13, member RAS oncogene family)
- RGS5 (regulator of G protein signaling 5)
- RIT1 (Ras like without CAAX 1)
- SEL1L3 (SEL1L family member 3)
- SERPINB1 (serpin family B member 1)
- SFTPA2 (surfactant protein A2)
- SFTPB (surfactant protein B)
- SLC7A11 (solute carrier family 7 member 11)
- SLC7A7 (solute carrier family 7 member 7)
- SMAD3 (SMAD family member 3)
- SNN (stannin)
- STX1A (syntaxin 1A)
- TIMP3 (TIMP metallopeptidase inhibitor 3)
- TLR4 (toll like receptor 4)
- TNFAIP2 (TNF alpha induced protein 2)
- TNFAIP3 (TNF alpha induced protein 3)
- TNFRSF17 (TNF receptor superfamily member 17)
- TNIP1 (TNFAIP3 interacting protein 1)
- TNNT1 (troponin T1, slow skeletal type)
- TREM1 (triggering receptor expressed on myeloid cells 1)
- TUSC3 (tumor suppressor candidate 3)

Decreased expression (72):
- AHNAK (AHNAK nucleoprotein)
- GAS1 (growth arrest specific 1)
- TRIM22 (tripartite motif containing 22)
- SMARCA2 (SWI/SNF related BAF chromatin remodeling complex subunit ATPase 2)
- SORD (sorbitol dehydrogenase)
- MYC (MYC proto-oncogene, bHLH transcription factor)
- VTCN1 (V-set domain containing T cell activation inhibitor 1)
- PRG2 (proteoglycan 2, pro eosinophil major basic protein)
- PIK3R1 (phosphoinositide-3-kinase regulatory subunit 1)
- FGF13 (fibroblast growth factor 13)
- CCDC86 (coiled-coil domain containing 86)
- NOLC1 (nucleolar and coiled-body phosphoprotein 1)
- RRS1 (regulator of ribosome synthesis 1)
- SERPINA5 (serpin family A member 5)
- NR2F2 (nuclear receptor subfamily 2 group F member 2)
- BCL2 (BCL2 apoptosis regulator)
- STC1 (stanniocalcin 1)
- TCF4 (transcription factor 4)
- TMEM106B (transmembrane protein 106B)
- RCAN1 (regulator of calcineurin 1)
- ETV5 (ETS variant transcription factor 5)
- YBX3 (Y-box binding protein 3)
- TGFBR3 (transforming growth factor beta receptor 3)
- NME4 (NME/NM23 nucleoside diphosphate kinase 4)
- TNS1 (tensin 1)
- TRIB2 (tribbles pseudokinase 2)
- SATB2 (SATB homeobox 2)
- MEF2C (myocyte enhancer factor 2C)
- HOXA10 (homeobox A10)
- SH3BP4 (SH3 domain binding protein 4)
- HPRT1 (hypoxanthine phosphoribosyltransferase 1)
- SERPINA3 (serpin family A member 3)
- CCN2 (cellular communication network factor 2)
- KDM4B (lysine demethylase 4B)
- PPP3CA (protein phosphatase 3 catalytic subunit alpha)
- PEG3 (paternally expressed 3)
- NFIB (nuclear factor I B)
- MAPT (microtubule associated protein tau)
- AZGP1 (alpha-2-glycoprotein 1, zinc-binding)
- RGS2 (regulator of G protein signaling 2)
- KIF5C (kinesin family member 5C)
- SRPX (sushi repeat containing protein X-linked)
- IKZF1 (IKAROS family zinc finger 1)
- SEPTIN10 (septin 10)
- KAZN (kazrin, periplakin interacting protein)
- CCDC92 (coiled-coil domain containing 92)
- ZBTB16 (zinc finger and BTB domain containing 16)
- FCER1A (Fc epsilon receptor Ia)
- CD44 (CD44 molecule (IN blood group))
- MAOB (monoamine oxidase B)
- PARM1 (prostate androgen-regulated mucin-like protein 1)
- INSR (insulin receptor)
- STEAP3 (STEAP3 metalloreductase)
- PON2 (paraoxonase 2)
- PER2 (period circadian regulator 2)
- SYNE3 (spectrin repeat containing nuclear envelope family member 3)
- PTPN1 (protein tyrosine phosphatase non-receptor type 1)
- SACS (sacsin molecular chaperone)
- EPB41L2 (erythrocyte membrane protein band 4.1 like 2)
- PLAGL1 (PLAG1 like zinc finger 1)
- RHOB (ras homolog family member B)
- SLC35A1 (solute carrier family 35 member A1)
- TUBB6 (tubulin beta 6 class V)
- MT1E (metallothionein 1E)
- CEACAM1 (CEA cell adhesion molecule 1)
- TRPS1 (transcriptional repressor GATA binding 1)
- PDZRN3 (PDZ domain containing ring finger 3)
- SFRP4 (secreted frizzled related protein 4)
- AKAP12 (A-kinase anchoring protein 12)
- PMP22 (peripheral myelin protein 22)
- PUS7 (pseudouridine synthase 7)
- IGFBP7 (insulin like growth factor binding protein 7)

Gene list: BRD-K64634304_Retinoic acid_THP1_6.0_h_40.0_um
